Cortex RNA M28 Module (Skyblue) PMID26900923
Homo sapiens, Enrichr library HDSigDB Human 2021

Study: PMID:26900923
Set type: gene signatures collected for Huntington's disease research
Resource: https://www.hdinhd.org/

Genes (318):
ABCB1 ACKR5 ACP3 ACTA2 ACTG2 ADAM12 ADAMTSL3 ADGRF5 AEBP1 AGTRAP ALDH1A2 ALX3 ALX4 ANGPT2 ANGPTL2 ANPEP ANTXR1 ANXA1 ANXA2 ANXA2P2 ANXA4 AOC3 AOX3P APOF ARHGAP28
ASGR1 ASPN BGN BMP4 BMP5 BMP6 BMP7 BMX BNC2 C1QTNF1 C1QTNF2 C1QTNF7 C2 C4A C4B C4B_2 CA13 CALD1 CAV1 CAVIN1 CD151 CD63 CD74 CDH1 CDH5
CFH CGNL1 CLEC10A CLEC3B CLIC1 CNN1 CNN2 CNN3 COL13A1 COL18A1 COL1A1 COL1A2 COL3A1 COL4A5 COL4A6 COLEC12 CP CPED1 CRABP2 CRIP1 CRISPLD2 CRTAP CTSH CYBB CYP1B1
CYTL1 DAB2 DCN DDR2 DES DSE DYSF ECM2 EDN3 EFEMP1 EFEMP2 EGFLAM ELN EMILIN1 EMP1 EMP3 ENPP1 EPHB4 EPHX1 ERBB2 EYA2 F13A1 FAM114A1 FAM117A FAM180A
FBLIM1 FBLN1 FBLN5 FBLN7 FCGRT FGFBP1 FGL2 FIBIN FLNC FMO1 FMOD FN1 FOXC1 FOXC2 FOXD1 FOXD2 FRK FSTL1 FZD7 GBP1 GBP2 GBP3 GCOM1 GFAP GJA4
GJB2 GPRC5C GSTM1 GSTM2 GSTM5 GYPC HCAR1 HLA-DQA1 HLA-DQA2 HLA-DQB1 HLA-DQB2 HLA-DRB1 HLA-DRB3 HLA-DRB4 HLA-DRB5 HMGCS2 IFI27 IFI27L1 IFI27L2 IFITM1 IFITM2 IFITM3 IGF2 IGFBP2 IGFBP5
IGFBP7 IL10RB IL13RA2 INSRR IRAG1 IRF6 ISLR ITGA5 ITGB1 ITIH2 ITPRIPL2 JPH2 KANK2 LAMA1 LBR LEPR LIMA1 LMOD1 LOX LOXL1 LOXL2 LPP LRRK1 LRRN4CL LUM
LYPD2 LYZ MAPKAPK3 MFAP4 MGP MMP14 MPZL2 MRC1 MRC2 MRGPRF MTERF4 MUSTN1 MXRA8 MYH11 MYL12A MYL12B MYL9 MYLK MYOC MYOF MYOM1 MYZAP NFATC4 NID1 NOTCH2
NPHS2 NT5DC2 OGN OLFML2A OLFML3 OMD OSR1 P2RX1 PCOLCE PDLIM3 PDPN PEAR1 PECAM1 PGGHG PGM5 PHLDB2 PLBD1 PLEKHG2 PLEKHG6 PLN PLSCR1 POLR2M PPIC PRDM6 PRG4
PROS1 PTGDR PTGDS PTGES PTGFR PTGIS PYROXD2 QPRT RAB3IL1 RAB7B RANBP3L RASL12 RBPMS RCN3 RENBP RIPOR3 S100A11 SDC1 SEMA3D SERPIND1 SERPINF1 SERPING1 SHC1 SHE SIX2
SLC12A7 SLC13A3 SLC13A4 SLC19A1 SLC1A5 SLC22A2 SLC22A6 SLC22A8 SLC26A7 SLC2A4 SLC47A1 SLC47A2 SLC6A12 SLC6A13 SLC6A20 SLC7A11 SLC9A2 SNAI1 SPHK1 SPO11 SPP1 SRGN STEAP3 STOM STON1
STON1-GTF2A1L SVEP1 SVIL SYNPO2 TAGLN TBX15 TBX18 TCEA3 TCF7L1 TEAD2 TEAD3 TFAP2B TFPI TGFBI TGFBR3 THBD THBS1 THBS2 THSD4 TIE1 TLR8 TNFAIP8 TNFRSF11B TNFRSF1A TNXA
TNXB TPM2 TRIM21 TRIM25 TRIM63 TSKU TSPAN8 TWSG1 UACA VIM VSTM4 VTN VWF WFIKKN2 WNT5A WNT6 XIRP1 YAP1
